Gene list: BICC1
Species: Homo sapiens
Database: Harmonizome dataset LINCS L1000 CMAP CRISPR Knockout Consensus Signatures
Description: BicC family RNA binding protein 1 (NCBI Entrez Gene Database, 80114)
Link: https://ncbi.nlm.nih.gov/gene/80114
Set type: gene perturbation
Association: gene-gene associations by differential expression of gene A following perturbation of gene B
Measurement: gene expression by L1000 assay

Increased expression (250):
PRKAR2B, CP, DNAJA3, TMSB15A, CXCL9, RPA3, NNMT, ARHGAP29, RTN2, CLGN, TFPI, LY6E, SERPINF1, IDO1, DCK, CCL19, CPE, CPVL, VCAM1, MRPL12, BNIP3, SFN, SUB1, MAD2L1, CEP15,
PRDX2, TBC1D9, GNG11, ADGRF5, TXNDC9, GSTM3, ARNT2, GET1, PHACTR2, CPB1, DPYD, ATF1, SLC38A1, CD40, AKR7A2, PDGFC, ST6GAL1, SIKE1, PAFAH1B1, CEBPA, AKR1C3, TMEM165, PHTF2, CLIC2, TIMM22,
ABCB6, H2BC12, FAM3C, CHN2, REEP1, TNNT1, EXT1, CDC20, SKP2, CNN3, AKR1C2, TIMP3, FASTKD3, LRRC40, SLBP, PRKCZ, WASF1, HHEX, GUCY1B1, COMMD8, LUM, TIMP1, NXN, TMEM158, BMI1,
CAPZA2, KRT17, AGPAT5, NUPR1, CDC7, PCLAF, ANPEP, TARDBP, HMGN3, APOB, NMU, MGAT2, EHBP1L1, NPY1R, TMEM126B, LSM5, ADIRF, ZNF512B, ZFPM2, S100A4, SOCS5, C4BPA, ARG2, ENPP1, LDOC1,
KCNS3, CXCL11, AKR1C1, NIPSNAP2, DSE, ABCC4, RACGAP1, CDKN3, SC5D, TIMM17B, SNX10, THAP12, INSIG1, TSPAN12, HAUS3, H1-2, TGFB1, PDE10A, FGL2, PLEKHF2, GNG10, ACSL4, PSMA2, TSPAN7, PLD3,
GTF2A2, CBX3, UAP1, FNDC3A, KDELR2, CLU, SEPTIN10, TMED5, PDLIM3, CCDC92, CHST12, NPTN, TENT4A, GAMT, CDKN2A, GPX3, TMEM106B, CCNG2, PTP4A3, PPP1R1A, PEG10, APOBEC3G, KCNK3, ZWINT, SPEN,
AASDHPPT, UNC50, LBR, CDC42EP3, NAA40, WTAP, DBF4, C1D, BCAT2, HLTF, DMBT1, CERK, SPRED2, KIF1A, MIOS, PCGF3, MFF, TRAPPC4, EIF1B, CCL8, DPM3, KLHL23, CKS1B, MARCHF1, PFN2,
INPP5A, ZBTB18, S100A2, CEL, NPTX2, HMGB3, ST6GALNAC5, TCF4, USP1, TMED7, FKBP1B, HIC2, CHST2, RANBP1, NINJ2, HSD17B2, GNA11, ELOVL5, ZCCHC14, GLS, TIPRL, DLG1, COPS4, ADGRL4, FASN,
PLAAT1, CCNB2, SLC37A4, SACM1L, NPM3, MTRR, CXCL13, MT1E, PCLO, RCAN2, SNAP29, EEF1E1, ENPP2, CTBP1, EML3, DUSP5, AKR1B1, MXRA7, ACAT1, ADAM9, CASP2, CKM, MAGEB2, TNNI2, RBX1,
ANKRD10, SMC4, ADARB1, PTGS2, CBX6, PCDH17, NDUFA5, SLC20A1, COLEC12, SDF4, STK26, PRKCB, HOXB2, BTBD3, PPA2, GNAO1, GOLGA8A, ASPH, PMP22, HABP2, POLE2, ACSL1, TENM3, SYCP2, CLEC3B

Decreased expression (250):
LCN2, NEBL, TCN1, KLK10, CXCL8, KLK11, CXCL5, GPM6B, S100A12, ERAP2, GPRC5A, CLTB, CA12, KLF6, ATF3, MMP12, HSPA1A, TFF1, CDH1, IFI27, IL2RG, LEFTY1, OLFM4, CDKN1A, CXCL1,
S100P, PDZK1IP1, ALDH5A1, LRP4, TARBP1, BMP4, SERINC5, RAB11FIP1, PLIN3, IKBKE, CST1, LMCD1, BHLHE41, ELF3, S100A11, SLC67A1, PLAUR, MAL, HSPB1, SCNN1A, LRRFIP1, ISG20, PI3, HSPA2, ZMAT3,
ABCG2, PHLDA1, AK4, ITM2C, S100A7, FERMT1, IL33R, CEACAM5, QPCT, FCGBP, MVP, TNFAIP3, CDH3, FAR2, RCBTB2, CD9, NLRP2, ADM, RNASET2, CORO1A, ALDH3B1, STXBP2, SLC2A3, TNIP1, SERPINB1,
CHAC1, ETHE1, S100A10, ABLIM1, RAB25, B4GALT4, KLK13, CDH17, FABP7, FCN1, DUOX2, SPRR3, SERPINB5, CRK, PLBD1, PRKCQ, AOC1, DEFB4A, TRAF3IP2, ZNF395, SLC18A1, FNDC3B, AHNAK2, RELB, TACSTD2,
ASCL1, UQCRH, DSG1, SERPINA3, WFDC1, ARL14, EEIG1, MX1, DHRS3, NPEPL1, BCL3, ALOX5AP, CD74, CALB1, CSRP2, RFNG, SLC12A2, PEBP1, AQP3, HSPA6, RRS1, DDX21, GPX2, EIF6, RHCG,
NEDD9, DHRS9, C5AR1, PTHLH, LAMC2, LGALS4, RTCA, TNFRSF11A, NOLC1, BTG2, EGR1, CEMIP, LAMA3, ARHGDIB, TAOK3, ODAM, BMP7, DNAJB2, MPO, LY6D, ECM1, SLC7A7, SP110, PIK3IP1, HSPA5,
XIC, HSD11B2, SLC1A1, KLK6, BIRC3, TCF7, FAM107A, CAMK2N1, NCF4, POU4F1, CXADR, ECPAS, CCN2, ABHD4, TUBB2A, KCNJ15, AUTS2, PTPRZ1, PADI2, RBMS1, SIK1, P4HA2, LCK, CEACAM1, BAMBI,
SPOCK2, SRPX2, EYA2, MAN1C1, HOXB7, MATN2, PER1, ZFP36L2, SALL1, IPO7, TESC, S100A9, SERINC3, CREB3L1, ZFP36, TLR4, PLP1, EPCAM, BMP2, PSAP, SCEL, ZYX, CTSS, SEMA3B, CARMIL1,
AZIN1, EPS8L3, ACTN1, CAPN3, SLIT1, MLPH, KRT81, VDAC2, RBM34, GAB2, IVNS1ABP, AQP9, MISP, SORBS3, ZMYND8, FXYD3, ENO2, INAVA, GPSM3, CASP7, DPEP1, PSMB8, MYH7B, UBXN7, VNN1,
PIM1, PLEKHS1, PLCE1, MAFF, DSP, CXCL3, INHBA, NUDT4, IRS2, MUC4, PMP2, PRAME, HAL, HSP90AA1, GRN, HSPH1, PRKCA, SORL1, IER3, SPINT2, MYO1C, IFIH1, NOX1, PLIN2, SERPINA1
